# TAZ (DataSet_03_452)

Organism: Homo sapiens
Source: KnockTF
Method: differential expression after knockdown or knockout of a transcription factor or cofactor; direction is not given

Most changed genes, in the source's order (500):
TERC, MFAP5, ARMS2, OLFML3, CHGA, VSTM1, PRLR, ACRBP, SYT16, RTL1, ANXA10, HTRA4, BMP2, SAA1, ANKRD1, CDHR4, PCDHGA1, RNASE4, SLC13A5, KLK5, KRT4, TRIM54, RGPD4, C2orf66, KCNE4,
SHISA3, CPA6, HSD17B3, CD27, EXD1, SNORA60, EEF1DP3, SLC6A7, SPP1, CACNA1G, CLCA2, C4BPA, GCKR, ITPRIPL1, ABI3BP, PXT1, CH25H, HTR3A, KLRC3, GSG1, SNORA28, SOX8, TRPV2, CKM, KLK13,
KLK14, GKN2, XAF1, FGB, SAA2, GDF7, MPP4, TNFSF10, COL25A1, CDH18, ESM1, SCARNA8, AMHR2, RNF17, POTEG, CKMT1A, IGDCC3, SEC14L5, ALOX15B, DSC1, RASGRP4, PSG4, SCN2A, TNNC1, KLRF1,
TUBA3D, CHRNA9, STRA6, SSTR2, VN1R1, FOXP2, GKN1, DIO1, AIM2, SNORA16B, CAPN8, WNT3A, GNLY, KBTBD12, PCDHGB8P, CNR1, NCF1, FAM66E, GSDMC, GPR158, DNTT, PPFIA2, MKRN9P, CTAGE11P, PGPEP1L,
GAST, MIR635, SCARNA17, FPR1, INGX, WWTR1, RGS6, SCN4B, HOXD3, CTRB2, PSG5, SLC7A8, MIR429, PADI4, SLC30A10, CD8A, RTP4, CXCL14, HLA-DRA, CYP2E1, SNORA46, TAC4, PRTN3, SPINK4, CYP19A1,
CEACAM6, HR, TCF15, AKR1B15, AMBP, MORN3, YPEL4, FGR, KCNJ9, PRRX1, SLC26A9, CR1L, USH2A, RGS7, COLEC11, RGPD3, PLCL1, GRIP2, ADAMTS3, CXCL11, NPY1R, DOCK2, SFTA2, TDRG1, KIF25,
CD36, DPY19L2P4, PON1, PTPRZ1, ATP6V0D2, FAM138C, KCNV2, ALDOB, RNF183, KCNT1, PRF1, KRTAP5-1, ASCL2, TSPAN32, CHRM1, GAL3ST3, PGR, SLN, PRB2, C12orf71, KRT78, GPC6, ADAM21P1, CSNK1A1P1, ONECUT1,
MIR4312, C16orf89, RRN3P2, MT1G, CCL22, PRSS54, SMTNL2, MYL4, OTOP2, IL40, ZNF709, TDRD12, CHST8, CEACAM22P, HIF3A, TMC4, MIR3192, SNORA71D, PHACTR3, NKAIN4, MIR659, PARVG, RGN, SLC38A5, NHSL2,
TMEM31, STK31, IGFBP3, AKR1C2, SLC2A12, CXCR4, DHRS9, MAML3, GPR150, EBF2, C11orf96, ALOX15, KRT16, SPIB, TSPAN2, RSPO3, AKR1C3, KANK4, EMBP1, CFHR1, CYP27C1, MYO7B, CFI, PDCD1LG2, UBQLNL,
NFAM1, BMF, SLCO2B1, SNORD72, PTPRR, CRIP1, CLCA3P, RGS17, HES5, HSPB7, FOXE3, TLX2, SCG2, UCN2, ITIH3, EPHB1, TM4SF18, PDE6A, PRPH2, CYP17A1, NLRP6, LGALS12, FLJ13224, IL21R, SCUBE1,
CNTN1, ITGB6, PA2G4P4, MMP9, BCRP2, GABBR2, ZBED2, HLA-DPA1, TMEM151B, SLCO1B1, KRT6A, FSD2, CA7, CLEC18B, LIAT1, AKR1B10, NPTX1, LIPH, MIR186, PCP4L1, FAM177B, SNORA84, TMEFF1, RNF112, PROX2,
ANKRD2, MAP2, COX7A1, APCDD1L, PRUNE2, GREM2, GBP2, CPZ, JPH2, MX2, FMO5, PRELP, SNORD100, SLC16A6, BDKRB2, SLC6A12, SNORA71C, TIMP4, SLC2A5, DCDC2B, LCK, TAL1, AKR7A2P1, TBX15, GNRHR2,
CHRNB2, FCRL6, FCGR2A, HSPA7, DDR2, CD247, GPR52, GPR37L1, CMPK2, PLEK, GGT8P, MAL, RFX8, RNU4ATAC, RAB6C, TUBA3E, ITGA4, BOLL, ACADL, VIL1, MYL3, FBXW12, ITIH4, MASP1, RPL21P44,
GNRHR, ALB, CXCL10, MAPK10, ATOH1, RBM46, HPGD, SORBS2, MTNR1A, EGFLAM, DDX4, LRRC70, PDLIM4, IL4, PCDHB9, PCDHGC5, IRGM, SOX30, HRH2, LYPLA2P1, MLN, SLC35F1, DLL1, THSD7A, NPC1L1,
LRRC17, MIR593, VIPR2, ADRA1A, STAR, CLVS1, TRPA1, KCNS2, BAALC, MIR548AA1, GDA, TMC1, GAS1, MIRLET7D, TTC16, TMEM26, ANXA2P3, SNORA54, CREB3L1, OVOL1, CHRDL2, CNTN5, CRTAM, KCNA6, ACSM4,
ABCC9, SOAT2, RPSAP52, PAH, MLNR, SLC15A1, GPR183, TNFSF13B, LTB4R2, SLIRP-OT1, GSC, BDKRB1, SNORD116-16, SNORD116-23, OTUD7A, PPP1R14D, USP50, GLDN, CILP, ST8SIA2, PDIA2, TMEM204, HS3ST6, RRN3P1, PDZD9,
SLC5A2, CMTM2, CTRL, PDXDC2P, SNORD71, TRPV1, SPEM1, DNAAF19, GIP, CHAD, ABCA6, KIF19, ADCYAP1, WBP11P1, GZMM, CREB3L3, MIR199A1, BST2, CEBPA, GAPDHS, GMFG, PSG7, PSG11, GPR4, FGF21,
FLT3LG, OSCAR, GDF5, WFDC12, POM121L4P, MEI1, MOV10L1, FAM9B, MAP7D2, KLHL34, SYTL5, GPR173, PCDH19, SFTPB, LXN, LRP2BP, PSG1, PRRG2, S100A5, ZBTB20, NTN4, NTSR1, ZNF20, NR3C2, KRT16P2,
AKR1C1, RORC, ADCY10, RASL12, ADRA1D, PTGES, SHE, RCSD1, NKAIN3, CCDC154, ZCCHC12, CDK15, MC5R, SPOCD1, TSSK3, GFI1, RSPO4, DAND5, RAPGEF4, MYO1H, NLRP3, AQP1, IFI27, WNT5B, PSKH1,
AK5, BCL2L15, C1orf54, C2orf78, AHSG, OTP, HLA-DRB6, HSD17B8, IMPG1, HEPACAM2, TFEC, FABP5P3, SFTPC, CCIN, BMS1P1, CALHM3, CALY, DRD4, LDHAL6A, ST8SIA1, HOXC4, CETP, SH3GL1P2, FBXO47, C22orf15
